GYG1
Homo sapiens, CM4AI KOLF21J CRISPRi Gene Perturbation Atlas, Harmonizome

Up-regulated genes (272):
ABHD1, ACAP1, ACP4, ACTL8, ADAM12, AFAP1L1, AHSG, AJM1, AKR1B15, AKR1C2, ALAS2, ALB, AMDHD1, ANKRD1, ANO3, APOL6, ARGFX, ARHGAP40, ATG2A, B3GNT8, BFSP2, BRAF, C2CD4B, CABP4, CALHM5,
CARD6, CATIP, CCDC27, CCIN, CCN5, CCNI2, CCT3, CCT7, CDH5, CDK9, CDSN, CELA2A, CFAP299, CFAP45, CFAP65, CFAP97D2, CFHR4, CH25H, CHADL, CHRND, CIAPIN1, CIMIP5, CLCF1, CLEC18A, CLIC5,
CLRN2, CMAS, COX6A2, CRIP1, CXCL16, CXCR6, CYP2C9, DDX4, DEFB131B, DES, DHDH, DHFR, DLG3, DNAAF8, DNAJB14, DNAJC22, DNAJC5G, DRD4, DROSHA, DYNLT3, DZIP1L, E2F4, ECM1, ELAPOR2, ELOB,
ERI3, FAM107A, FAM110C, FAM221B, FBXO40, FYB1, GADL1, GBA3, GC, GGH, GIMAP1, GIPC3, GJB3, GJB5, GNAT1, GNG8, GPR26, GPR52, GPR83, GPSM3, GREB1L, GREP1, GRIA2, GUCY1A1, H1-8,
H3C14, HAMP, HAS1, HCLS1, HCRT, HIGD1C, HJV, HMGCS2, HRG, HRH1, HS3ST6, IFITM10, IFNK, IL18R1, IQCF1, ISLR2, ITIH2, IZUMO4, KCNIP2, KCNJ4, KCNK9, KCNN4, KLF2, KLK3, KRT23,
KRT77, L3MBTL1, LAMP5, LBHD1, LEP, LGALS9, LILRB3, LITAFD, LMOD2, LOC124904411, LRRC31, LTB4R2, LY6G6D, MCTS1, MINDY4B, MRFAP1L1, MS4A5, MS4A6E, MSANTD2, MUCL3, MYH7B, MYLK2, MYO1G, NAPSA, NEU4,
NGFR, NHERF4, NIM1K, NKAPL, NLK, NLRP3, NMUR1, NNMT, NOTCH2NLB, NPAP1, NUP88, OIT3, OLIG1, OR2A1, OR52E5, OTOA, OTOP2, OTUD6A, P2RX2, P2RY10, PADI1, PASD1, PCCB, PCMTD2, PDE7B,
PDZK1IP1, PLEKHG7, PMAIP1, POF1B, PROP1, PRSS55, PSKH2, PTCH2, PXMP2, RAB30, RANBP3L, RBMXL3, RBP4, RFXAP, RGL4, RIMBP2, RIN1, RLN3, RNF183, ROBO4, ROM1, RRAD, RTN1, RTP4, S100A1,
SACK1G, SCN2B, SERPINC1, SERPINH1, SETD6, SH2D6, SHE, SHISA3, SLC25A23, SLC5A9, SLC6A18, SLC7A6OS, SMCO1, SMCO3, SMPX, SP4, SPAG8, SPDYA, SPDYE2B, SPEGNB, SPEN, SPMIP10, SPMIP3, SPOCK3, SULT2A1,
SUN3, SUV39H1, SYTL3, TAS2R13, TBC1D28, TBX3, TEX13C, TGM1, TGM7, THBD, THEMIS2, TMCO2, TMEM151A, TMEM200C, TMEM238L, TMEM53, TMPRSS11D, TMPRSS4, TNFRSF6B, TP73, TRADD, TREX2, TRPM5, TUBA3D, UBE2D4,
UCP3, WDR6, WDR88, WFDC13, WFDC6, WRNIP1, YIPF4, YIPF7, ZACN, ZBBX, ZBED6, ZC3H11C, ZCCHC17, ZDHHC2, ZKSCAN8, ZNF396, ZNF441, ZNF503, ZNF684, ZNF728, ZNF99, ZPLD1
